# CPC006 HT29 6H-azd-7545-a-22.2

Organism: Homo sapiens
Source: Enrichr library LINCS L1000 Chem Pert
Set type: genes differentially expressed after treatment with a drug or compound
Resource: https://clue.io/

Up-regulated or higher (17):
- AAGAB (alpha and gamma adaptin binding protein)
- ADH5 (alcohol dehydrogenase 5 (class III), chi polypeptide)
- ATP1B1 (ATPase Na+/K+ transporting subunit beta 1)
- CEP76 (centrosomal protein 76)
- CFAP68 (cilia and flagella associated protein 68)
- CPD (carboxypeptidase D)
- GAPDH (glyceraldehyde-3-phosphate dehydrogenase)
- GUF1 (GTP binding elongation factor GUF1)
- IFT122 (intraflagellar transport 122)
- MYO1F (myosin IF)
- OR10J1 (olfactory receptor family 10 subfamily J member 1)
- PPP1R14B (protein phosphatase 1 regulatory inhibitor subunit 14B)
- PWP1 (PWP1 homolog, endonuclein)
- RTN3 (reticulon 3)
- TM2D3 (TM2 domain containing 3)
- YIPF1 (Yip1 domain family member 1)
- ZNF329 (zinc finger protein 329)

Down-regulated or lower (4):
- NTRK2 (neurotrophic receptor tyrosine kinase 2)
- ARHGAP25 (Rho GTPase activating protein 25)
- B4GALT7 (beta-1,4-galactosyltransferase 7)
- AKR1C1 (aldo-keto reductase family 1 member C1)
